Organism: Homo sapiens
Source: CM4AI KOLF21J CRISPRi Gene Perturbation Atlas, Harmonizome

Up-regulated genes (406):
STAG3 SMIM17 TFCP2L1 FCHSD1 RWDD2B IKZF1 RAB3A SMN2 FRMD7 ANAPC10 COL9A2 CD99L2 DNAH6 RASSF5 CCDC68 GP2 TRAPPC14 BMP4 OTX1 GLRA1 BEND5 ENPP2 DNALI1 PIGZ ZCCHC14
BEST2 TRPV1 TLCD2 TNFRSF1B WFDC6 CTSO FANK1 OR2A7 RSPO4 FBXO10 RLN1 MFF TENT5A OSTF1 S100A11 LXN AZIN2 TRIM45 NKPD1 SAMSN1 ABTB1 FBXO32 GDPD5 CORIN RNASE6
TBCB NELL2 MB PLCXD1 DKKL1 TCIRG1 CDAN1 SLC5A7 C17orf100 NPIPB7 SPATA16 CD96 PRH1-TAS2R14 GPR62 PIANP GOLGA6L4 PAK5 UNC80 CD200R1 DYNLT5 PHYHIPL RDH5 GPR161 GHRHR HES7
SPAG8 EFHD2 ASB4 PCDHA7 MAGEF1 TBXAS1 IRX1 DIABLO BOLA2B TYW5 ESRRA HYCC2 TIE1 NDUFAB1 MSX1 SDCBP2 ARHGAP30 PCDHB15 ZNF630 GNRHR SFTPD FKBP2 CBX6 GDPGP1 CDH10
H4C5 DDX43 CLEC4C UBE3B ANKAR OAS3 IFT81 RGS2 ZNF319 GPR139 C1orf54 INTS14 TMEM235 CHTF8 KCNK2 GJD3 CNTN5 MCOLN1 GNAT2 CEACAM19 STX10 SLC9A2 FCER1G ZNF284 ATPSCKMT
BTNL9 CYP7B1 TRIM68 NPAP1 GALNS FOXP2 LDB3 SETD3 JHY PTGS2 HNF4A NMNAT3 GPRC6A ADPRH LHX4 TMEM276 RERG DGKA IL2RB GALR1 MTF2 WDR88 LRRC17 CRYBB1 HS6ST2
KLRB1 TCAP CSNK1E CD9 CCDC42 DAPL1 LRRC45 PKD1L2 TEKTIP1 CCDC158 PKDREJ CRYZL1 HNMT KHSRP HYPK ATP6V0A2 TMSB15B USP24 PLEKHO1 TMEM100 DCAF12L1 DENND1C RBM43 FLT3LG PON3
CCDC22 PRCD TMEM86A RHBDD1 AARSD1 FAM78A UBE2D4 ZNF764 KLHL10 TNFRSF10C SUN2 BGLAP NRG4 BACH2 MAGEL2 PPP2R5A MYO16 FAAH FCGRT FXYD2 TOR4A BEGAIN TMEM106A ETV7 SMOC1
STRIT1 ZNF57 ZNF233 PRB3 GADD45G CRB2 OR52A1 NOD2 SREK1IP1 CXCL3 B3GNT3 ZBTB16 MISP3 C19orf38 PCDHA6 TCEAL8 TIMP3 USP18 PPM1M SEPTIN5 ADGRE5 SNX10 RIN1 ASPHD2 B3GALT4
TGM2 C11orf52 H4C2 KCNIP2 CHD5 TNFSF14 CCDC194 WDR31 IL11 HECW1 C2orf15 CCDC200 FAM216B ABCC3 PAICS LOC122539214 FAM151A PNLIPRP2 PIK3IP1 LCOR PLN CHRNA10 SPAST DNAJC12 SERTM1
CNKSR1 BRCC3 CHADL TGFB2 THAP10 CRYBA4 MAG UBASH3B ZNF45 SCN7A MMEL1 PRICKLE3 CPN1 GMPR PTGDR ZNF808 ZFP37 CASS4 NPFF ARMH4 ZHX3 COL27A1 IRF7 RASL11A CDH13
DCUN1D2 CYP19A1 CDNF IFI27 NCCRP1 HCRT HSPB8 ZNF182 ABCC12 IDS TPPP KLHDC8B POGLUT1 RBM46 ACVR1C LRRC53 PRSS36 C16orf54 COMMD3 CCDC63 LTBP2 ATOSB TMC2 EML3 YWHAZ
JUP PFKP IL6R CALML4 LRRC19 ENPP3 HYAL3 BMP2 RAB40A POU5F2 PRKAB1 FUZ MRLN CELA2B CCDC121 PATL2 NAP1L5 C11orf91 EFCAB8 IPCEF1 CTRL NAALADL1 IGFBP5 RMP64 PSKH2
ME1 BORCS8 RASEF EPHA8 TSHR POU3F4 LMO2 CREBBP SLA TNFSF4 CDC23 NLRC4 GARIN1B ZNF165 ABL2 SLC45A1 EFNA1 HLA-F CGRRF1 IFT43 ZNF555 HPSE SLC1A2 NPNT OGFOD3
RASGRF1 PNPLA7 PIK3R5 SLC17A9 FAM133A IL18R1 CD160 BCL6B STK36 ZNF287 KCNA7 PLA2G2A CPTP ARRDC2 LY6G5B ZNF497 GJB4 ADAM32 EXO5 LEAP2 STK31 LRRC46 MAPK11 C1QTNF3 SHQ1
OR2A25 ARHGEF33 KCNG2 CYS1 CBX4 GMPPB SPTBN5 TRAPPC3 TRIM16 KBTBD3 IL31RA SEMA4F RHCE RPRD1A TRAF1 EOLA2 VWA1 PCDHB1 ZNF582 TBC1D9 EIF6 LPP APPL1 WDR90 SLC5A2
SGSH TFR2 ACOT2 SLC5A4 ZNF846 INCA1

Silenced gene: NSRP1
